Organism: Homo sapiens
Source: Harmonizome dataset CM4AI KOLF21J CRISPRi Gene Perturbation Atlas
Set type: gene perturbation
Association: gene-gene perturbation associations by differential expression of gene A following perturbation of gene B
Measurement: gene expression by RNA-seq

Increased expression (203):
CYP26C1, PRICKLE4, MAGEA2, FGL2, MUC6, CELA3A, PCDHB7, TMEM244, IQCJ, APLN, KLRK1, SLC26A4, FRMD7, SLC22A16, COL19A1, FOXL1, FOLR1, AGTR1, LRRD1, CEMP1, ENAM, AIFM3, CD300A, GLRA3, CELA1,
WNT8A, IDUA, LBX2, OR2G6, IL2RG, GSTT2, CHRNB3, NOTUM, PTGFR, XCL2, ASB12, FNDC7, TUBB1, RSPO1, GPR20, ADAD2, OTUD6A, BIRC3, SPACA5, CIMAP1D, GNGT2, GBP4, C3AR1, ZAR1, UNC93A,
AVPR1B, DNAAF1, RSPH4A, KLB, H1-6, SGO2, CD8B2, GNG5B, C20orf204, SMIM31, POU2AF2, TEX55, CFAP206, H2BC3, SPACDR, LY6H, TAF1L, CLIP4, TNFRSF17, ZBTB16, FAM240A, PTPRQ, PCDHA1, RAB44, ELAVL4,
OR2A25, CALCA, S100G, OSTN, MROH5, ASIC4, LGSN, TARM1, SAA1, TACR2, ATP2B3, GSC, ERAS, MAB21L2, SLC25A52, DES, PRSS38, PRSS37, PENK, FIGLA, CA5A, DNAJC22, AGO4, FZD1, PLGLB1,
AMER2, CDH22, CABP7, DCN, ARMCX5, CHRM4, B4GALNT1, TP53AIP1, CD244, PAGE4, P2RY13, MXRA7, TG, RBM24, KCNA7, ADAM7, C2orf66, TAS2R50, CRYBB2, HSD17B13, GNA15, HTR1B, FNDC9, A3GALT2, PCDHGB2,
KCNJ16, PFN4, APOL1, NEUROD2, SFTA2, ABRA, CD209, GRM6, NPY2R, SYT5, EVI2A, METTL21C, VMO1, PHACTR3, ITGAD, ZNF563, EMCN, PNLDC1, EVPL, PRR29, CACNG3, NLRP9, TRPM1, SULT1C3, CD86,
SNTN, KCNH3, ADAP1, TM4SF19, SLCO1C1, SLX1B, GREM1, ADAM21, CLEC18B, MMEL1, ANXA1, PLA2G5, ANGPTL5, ANGPTL3, TNFSF9, CDK3, HCN2, GLIS1, ANXA6, SETD6, COLEC12, OPRM1, DNALI1, RGCC, B3GALT2,
USP24, SERGEF, ZC2HC1B, USP5, PHACTR4, ARHGEF38, SCARB1, TTC12, ST8SIA2, OTUD6B, ANKHD1, DOCK1, TSLIG1, BAD, RAB11B, TCF20, THSD7B, WDR45B, ERCC6L2, PLPP5, PCCB, MTNR1A, CYB561D1, COL25A1, GNAL,
PLPP7, NBPF26, RORA

Decreased expression (97):
- LOC114841035 (uncharacterized LOC114841035)
- TRIM17 (tripartite motif containing 17)
- MBLAC1 (metallo-beta-lactamase domain containing 1)
- FAM90A1 (family with sequence similarity 90 member A1)
- SLC39A4 (solute carrier family 39 member 4)
- SKOR2 (SKI family transcriptional corepressor 2)
- COL15A1 (collagen type XV alpha 1 chain)
- CRYGN (crystallin gamma N)
- ATP1A4 (ATPase Na+/K+ transporting subunit alpha 4)
- TNFSF4 (TNF superfamily member 4)
- ADAMTS18 (ADAM metallopeptidase with thrombospondin type 1 motif 18)
- OXER1 (oxoeicosanoid receptor 1)
- PRELP (proline and arginine rich end leucine rich repeat protein)
- NOTO (notochord homeobox)
- COX4I1 (cytochrome c oxidase subunit 4I1)
- LINC02762 (long independently transcribed non-coding RNA 2762)
- H3C13 (H3 clustered histone 13)
- AJM1 (apical junction component 1 homolog)
- SLC7A10 (solute carrier family 7 member 10)
- CXCL13 (C-X-C motif chemokine ligand 13)
- TIMD4 (T cell immunoglobulin and mucin domain containing 4)
- LECT2 (leukocyte cell derived chemotaxin 2)
- CD79A (CD79a molecule)
- OR8D4 (olfactory receptor family 8 subfamily D member 4)
- APOBEC3H (apolipoprotein B mRNA editing enzyme catalytic subunit 3H)
- SCARA5 (scavenger receptor class A member 5)
- ANXA9 (annexin A9)
- SLC17A8 (solute carrier family 17 member 8)
- KLHDC1 (kelch domain containing 1)
- GPRC6A (G protein-coupled receptor class C group 6 member A)
- RNF112 (ring finger protein 112)
- CNR2 (cannabinoid receptor 2)
- RPS21 (ribosomal protein S21)
- RPS27 (ribosomal protein S27)
- C2CD4C (C2 calcium dependent domain containing 4C)
- WFDC1 (WAP four-disulfide core domain 1)
- S100Z (S100 calcium binding protein Z)
- SIAH3 (siah E3 ubiquitin protein ligase family member 3)
- SDR42E1 (short chain dehydrogenase/reductase family 42E, member 1)
- CRAT (carnitine O-acetyltransferase)
- MT1X (metallothionein 1X)
- TIMCC (TIM double twin CX3C motif chaperone)
- CIDEB (cell death inducing DFFA like effector b)
- KCNMB1 (potassium calcium-activated channel subfamily M regulatory beta subunit 1)
- C2orf72 (chromosome 2 open reading frame 72)
- TAX1BP3 (Tax1 binding protein 3)
- HACD4 (3-hydroxyacyl-CoA dehydratase 4)
- MATN4 (matrilin 4)
- TOX4 (TOX high mobility group box family member 4)
- FARSA (phenylalanyl-tRNA synthetase subunit alpha)
- PEX13 (peroxisomal biogenesis factor 13)
- CCDC33 (coiled-coil domain containing 33)
- CFAP20 (cilia and flagella associated protein 20)
- MPST (mercaptopyruvate sulfurtransferase)
- COPS3 (COP9 signalosome subunit 3)
- TFPI2 (tissue factor pathway inhibitor 2)
- MRPS16 (mitochondrial ribosomal protein S16)
- ZC3H7A (zinc finger CCCH-type containing 7A)
- BBS5 (Bardet-Biedl syndrome 5)
- CNR1 (cannabinoid receptor 1)
- PADI4 (peptidyl arginine deiminase 4)
- ICAM1 (intercellular adhesion molecule 1)
- TBC1D8B (TBC1 domain family member 8B)
- GRIK5 (glutamate ionotropic receptor kainate type subunit 5)
- ZNF841 (zinc finger protein 841)
- LEAP2 (liver enriched antimicrobial peptide 2)
- PIGX (phosphatidylinositol glycan anchor biosynthesis class X)
- RPL35A (ribosomal protein L35a)
- SEMA3F (semaphorin 3F)
- RPUSD1 (RNA pseudouridine synthase domain containing 1)
- GRINA (glutamate ionotropic receptor NMDA type subunit associated protein 1)
- SLC16A14 (solute carrier family 16 member 14)
- ELF3 (E74 like ETS transcription factor 3)
- PDAP1 (PDGFA associated protein 1)
- HSP90AA1 (heat shock protein 90 alpha family class A member 1)
- C1orf174 (chromosome 1 open reading frame 174)
- BHMT (betaine--homocysteine S-methyltransferase)
- SYPL2 (synaptophysin like 2)
- TYW2 (tRNA wybutosine-synthesizing protein 2)
- PRX (periaxin)
- SH2D2A (SH2 domain containing 2A)
- CFAP144 (cilia and flagella associated protein 144)
- SLC24A5 (solute carrier family 24 member 5)
- FAM86B2 (family with sequence similarity 86 member B2)
- PTTG1IP (PTTG1 interacting protein)
- SH2D3A (SH2 domain containing 3A)
- SNAPC2 (small nuclear RNA activating complex polypeptide 2)
- XPR1 (xenotropic and polytropic retrovirus receptor 1)
- NOP9 (NOP9 nucleolar protein)
- SERP1 (stress associated endoplasmic reticulum protein 1)
- IDH3B (isocitrate dehydrogenase (NAD(+)) 3 non-catalytic subunit beta)
- WDR31 (WD repeat domain 31)
- CYP2S1 (cytochrome P450 family 2 subfamily S member 1)
- ARL4A (ARF like GTPase 4A)
- HDAC6 (histone deacetylase 6)
- LMNB2 (lamin B2)
- NUDT8 (nudix hydrolase 8)

Set: PHC3
polyhomeotic homolog 3 (Drosophila).  (NCBI Entrez Gene Database, 80012)
